LJP005 HA1E 24H-CGP-60474-0.12
Homo sapiens, Enrichr library LINCS L1000 Chem Pert

Set type: genes differentially expressed after treatment with a drug or compound
Resource: https://clue.io/

Up-regulated or higher (157):
ZNF264, PCDH17, MT1G, CHI3L1, CAP2, CTTN, STC1, SERPING1, ATP1A2, MDFIC, COL3A1, ACKR3, HSD11B1, GPNMB, REG1A, CXADR, TMEM230, BHLHE40, MT1X, ADAMTS1, GM2A, CDH11, SCPEP1, SELENOP, SCG2,
CAV1, SERPINF1, CLEC11A, AOX1, ASPN, CD9, DEFA4, DST, EGR1, ENPP2, FOLH1, CTSK, SDS, RGS1, GPR37, IDS, RARRES2, TYROBP, MT1E, NQO1, RETREG1, ANGPTL2, PLVAP, CXCL9, COL6A3,
FOXF1, CYP2J2, F3, EMP1, TPP1, GSN, F8, MT1H, FBLN1, ROBO1, RGS16, TNNT1, RBP1, TSPAN7, SLC6A8, PCOLCE2, CCDC85B, NOTCH3, VAV3, RNASET2, NR4A2, BCL6, CFD, ARL4C, ESR1,
CST3, PTPRC, PLPPR4, COQ8A, TENT5A, PRKAR2B, LTBP1, RAB17, ALDH5A1, GLUL, CD302, CD93, ADH1B, LPXN, BTG2, RGS5, APOC2, TF, MXI1, NR4A3, MT1F, HLA-E, TIMP3, IFITM1, ADIRF,
IDH1, CYBB, MT1HL1, REEP5, PTN, MPDZ, PCSK1, TGFB1, HES1, MXRA7, MME, H1-2, DDOST, FGFR3, PPFIBP1, MMP9, ZNF331, S100A8, RAP1GAP, SERPINA3, LYZ, A2M, LGALS3, TWIST1, AQP1,
GPM6A, FHL1, EPHX1, SHANK2, PLCB1, VDAC1, PRKCB, KYNU, SPRY4, MAOA, TPSAB1, FABP4, FLT1, DNASE2, ITGA4, SLC75A1, STEAP1, ENPEP, FBP1, ISYNA1, TRBC1, SPARCL1, RBP4, FRY, CRP,
LAMP3, ELANE, JAG1, FMO2, THBD, MAN1A1, VEGFA

Down-regulated or lower (96):
- ABL1 (ABL proto-oncogene 1, non-receptor tyrosine kinase)
- ALDH1A1 (aldehyde dehydrogenase 1 family member A1)
- AMD1 (adenosylmethionine decarboxylase 1)
- ATP1B1 (ATPase Na+/K+ transporting subunit beta 1)
- AURKA (aurora kinase A)
- BLMH (bleomycin hydrolase)
- BNIP3 (BCL2 interacting protein 3)
- CBX1 (chromobox 1)
- CCNA2 (cyclin A2)
- CD24 (CD24 molecule)
- CDC25A (cell division cycle 25A)
- CDC25B (cell division cycle 25B)
- CEACAM1 (CEA cell adhesion molecule 1)
- CEACAM5 (CEA cell adhesion molecule 5)
- CENPA (centromere protein A)
- CHEK2 (checkpoint kinase 2)
- CHST15 (carbohydrate sulfotransferase 15)
- CKS2 (CDC28 protein kinase regulatory subunit 2)
- CLTA (clathrin light chain A)
- COA3 (cytochrome c oxidase assembly factor 3)
- CSE1L (chromosome segregation 1 like)
- CYP1B1 (cytochrome P450 family 1 subfamily B member 1)
- DKK1 (dickkopf Wnt signaling pathway inhibitor 1)
- DNAJB1 (DnaJ heat shock protein family (Hsp40) member B1)
- DPP4 (dipeptidyl peptidase 4)
- EAPP (E2F associated phosphoprotein)
- EIF4E (eukaryotic translation initiation factor 4E)
- EXOSC8 (exosome component 8)
- FBL (fibrillarin rRNA 2'-O-methyltransferase)
- FHL2 (four and a half LIM domains 2)
- GABRP (gamma-aminobutyric acid type A receptor subunit pi)
- GLS (glutaminase)
- H2AX (H2A.X variant histone)
- HMGCS1 (3-hydroxy-3-methylglutaryl-CoA synthase 1)
- HNRNPD (heterogeneous nuclear ribonucleoprotein D)
- HNRNPDL (heterogeneous nuclear ribonucleoprotein D like)
- HOXA5 (homeobox A5)
- HOXC6 (homeobox C6)
- HSPA8 (heat shock protein family A (Hsp70) member 8)
- HSPH1 (heat shock protein family H (Hsp110) member 1)
- IDI1 (isopentenyl-diphosphate delta isomerase 1)
- IGFBP4 (insulin like growth factor binding protein 4)
- IVNS1ABP (influenza virus NS1A binding protein)
- KCNJ16 (potassium inwardly rectifying channel subfamily J member 16)
- KIF2A (kinesin family member 2A)
- KPNB1 (karyopherin subunit beta 1)
- KRT10 (keratin 10)
- KRT15 (keratin 15)
- KRT23 (keratin 23)
- MALL (mal, T cell differentiation protein like)
- MARCKS (myristoylated alanine rich protein kinase C substrate)
- MARCKSL1 (MARCKS like 1)
- MELK (maternal embryonic leucine zipper kinase)
- MET (MET proto-oncogene, receptor tyrosine kinase)
- NDC80 (NDC80 kinetochore complex component)
- NOP56 (NOP56 ribonucleoprotein)
- NUP62 (nucleoporin 62)
- ODC1 (ornithine decarboxylase 1)
- PACSIN2 (protein kinase C and casein kinase substrate in neurons 2)
- PAX8 (paired box 8)
- PCNA (proliferating cell nuclear antigen)
- PDZK1IP1 (PDZK1 interacting protein 1)
- PEG10 (paternally expressed 10)
- PFKP (phosphofructokinase, platelet)
- PLK1 (polo like kinase 1)
- PNP (purine nucleoside phosphorylase)
- PSMG1 (proteasome assembly chaperone 1)
- PUF60 (poly(U) binding splicing factor 60)
- RAE1 (ribonucleic acid export 1)
- RASA1 (RAS p21 protein activator 1)
- RBPMS (RNA binding protein, mRNA processing factor)
- RCHY1 (ring finger and CHY zinc finger domain containing 1)
- RNPS1 (RNA binding protein with serine rich domain 1)
- RRS1 (regulator of ribosome synthesis 1)
- S100A10 (S100 calcium binding protein A10)
- SFN (stratifin)
- SGCE (sarcoglycan epsilon)
- SMC4 (structural maintenance of chromosomes 4)
- SNX11 (sorting nexin 11)
- SPDL1 (spindle apparatus coiled-coil protein 1)
- TBC1D4 (TBC1 domain family member 4)
- TBL1X (transducin beta like 1 X-linked)
- TCN1 (transcobalamin 1)
- TIMM9 (translocase of inner mitochondrial membrane 9)
- TLE1 (TLE family member 1, transcriptional corepressor)
- TNFRSF10B (TNF receptor superfamily member 10b)
- TNFRSF11B (TNF receptor superfamily member 11b)
- TRAPPC3 (trafficking protein particle complex subunit 3)
- TRIM29 (tripartite motif containing 29)
- TUBB4B (tubulin beta 4B class IVb)
- UBAP2 (ubiquitin associated protein 2)
- UBE2C (ubiquitin conjugating enzyme E2 C)
- USP1 (ubiquitin specific peptidase 1)
- VCAN (versican)
- WSB1 (WD repeat and SOCS box containing 1)
- XBP1 (X-box binding protein 1)
